Organism: Homo sapiens
Source: Harmonizome dataset NIBR DRUG-seq U2OS MoA Box Gene Expression Profiles
Set type: drug perturbation
Association: gene-drug perturbation associations by differential expression of gene following drug perturbation
Measurement: gene expression by RNA-seq

Increased expression (44):
RPL31, KRT81, BLVRB, FBXW5, GNG5, APRT, UBE2C, PPDPF, C19orf33, MYL2, S100A2, HSPB1, FAU, VAPA, S100A6, RPS7, RPL37A, RPS5, DMAC1, KRT17, RPS18, COPZ1, SNRPD2, RPS15, UBC,
TUBB, SSR4, RPL28, POLR2L, NDUFA3, TNNT1, UBE2N, JOSD1, PSMD12, SPDYA, LGALS1, PSMB6, MRPL55, RHOG, SCARA3, CRYAB, GSTP1, ROMO1, REX1BD

Decreased expression (22):
PKM, MFSD2B, HRNR, HNRNPD, ETV4, EMC10, POTEF, CDK4, HMGA1, KPNB1, NFKBIA, EIF1, SRSF9, MMS19, TFCP2, SRP14, TSR3, TGM2, ATP6AP1, ZC3H12A, BEX2, RGL2

Gene set: AE-09-IN08_10uM
Dose=10uM, 5-(2-Phenylpyrazolo[1,5-a]pyridin-3-yl)-1H-pyrazolo[3,4-c]pyridazin-3-amine, ERK2 Inhibitors;ERK1 Inhibitors targeting MAPK1, MAPK3 (Novartis, 11493598)
Link: https://pubchem.ncbi.nlm.nih.gov/compound/11493598
